Organism: Homo sapiens
Source: Harmonizome dataset Tahoe Therapeutics Tahoe 100M Perturbation Atlas
Set type: drug perturbation
Association: gene-drug perturbation associations by differential expression of gene following drug perturbation
Measurement: gene expression by RNA-seq

Increased expression (100):
EEF2, LSAMP, TMSB10, DTNA, MYH9, NUP58, PABPC1, TRIO, MMP12, PLEC, HNRNPA1, FLNA, ELL2, EGR1, RPL23, LOC112694756, ANXA2, SIPA1L3, NDRG1, WSB1, FN1, UBA6, SLC8A1, CD109, EPB41L2,
UBR5, CORO1C, JUN, FNDC3B, RBPJ, RPL3, AKAP12, ADAM9, CXCL8, GPC6, PHACTR1, EIF3E, MYO10, VEGFA, SERPINE1, GNPDA1, UAP1, ABCA1, PKM, BHLHE40, RAD23B, ITGB1, APBB2, GBE1, EIF4B,
PRRC2A, PTPRF, PTMA, ARID1A, FOSL1, PBX3, RPS10, PTK2, DST, MSN, MDM2, KLF6, NONO, RAB6A, RUNX1, FLNC, NCOR2, FMNL2, P4HB, MACF1, FUS, TANC2, HILPDA, MED15, FGFR1,
PSMD14, NEDD4L, RPS3, DDIT4, ANKRD11, RERE, RPS12, TPM3, RPLP0, LIMCH1, PPP1R15A, ACTN1, HAS2, TAC4, ATP13A3, SRRM2, RACK1, DYNC1H1, IGF2BP2, WDR45B, SLC2A1, NEDD4, CTNNA1, LPP, RAB8B

Decreased expression (100):
RPS2, HSP90AA1, NPM1, RPS6, ASPH, ALCAM, HSP90AB1, GAPDH, OSBPL8, ZSWIM6, FTL, PRKG1, PLEKHA5, TAF1D, EIF1, USP34, RTN4, ZNF638, ACTR2, TPT1, EIF4G2, RPL4, DPYD, MCTP1, TMPRSS15,
PLOD2, LIMA1, TLE4, ENKUR, SIPA1L1, HSPA5, ANO6, CDK6, VPS13B, JMJD1C, POTEF, KTN1, NF1, MBD5, EXOC6B, NAP1L1, VCL, LDHA, AHNAK, TXNRD1, ASCC3, AP3B1, TEAD1, SDCCAG8, PNRC1,
CD163L1, NUFIP2, RPL7, PHF3, PHF14, PEG10, MAML2, RPL21, VIM, ZBTB20, EIF4G3, WDPCP, NABP1, TAS2R14, HMGA1, EXT1, HNRNPK, ITSN1, IMMP2L, GOLGB1, SEPTIN10, PLCB1, PTPRG, STXBP5, ATM,
HSP90B1, TNPO1, PTGES3, HSPD1, CCDC88A, UBXN4, TMF1, RFX3, LIMS1, ASH1L, NCOA1, TXNIP, SLC2A3, ZFC3H1, RO60, GCC2, MAP4, ATP5F1B, MAGI3, BRAF, MAP1B, BRIP1, SRGAP1, STAU2, MBNL1

Gene list: Ferulic acid_LOX-IMVI
Ferulic acid perturbation in LOX-IMVI cell line (Tahoe Therapeutics)
